Genes Up-Regulated In Genes Changed In Vehicle Treated Vs Untreated Friedreich Ataxia Carrier Blood Cells GSE30933
Homo sapiens, Enrichr library HDSigDB Human 2021

Study: GSE30933
Set type: gene signatures collected for Huntington's disease research
Resource: https://www.hdinhd.org/

Genes (20):
AMY1A, AMY1B, AMY1C, AMY2A, AMY2B, ASCL4, CPLX3, DNAJB2, KMT5C, LZTR1, NADSYN1, OR6F1, PABPC1L2B, RAB24, RNF123, RPRML, SAXO5, TMEM175, TPTE, TPTE2
